Organism: Homo sapiens
Source: Enrichr library HDSigDB Human 2021
Set type: gene signatures collected for Huntington's disease research
Resource: https://www.hdinhd.org/

Genes (676):
SREK1, ZWINT, ADAM19, RALGPS2, MEF2C, INAFM2, SNRNP48, MRC1, HAPLN2, MB21D2, HIP1, PHKA1, ACTR1A, CLDN11, TBX15, GSTM1, EMP3, MAL, DGAT2L6, PRR5, ASPA, UNC5B, ITGA9, INPP5A, PRUNE2,
GLDC, UBC, SELENOP, COL3A1, CD151, RNF26, MET, ALX4, LRP8, PLEKHG4, AKR1A1, LRFN5, ABCB1, CDH19, TMEM229A, DUSP11, E2F2, HIPK4, CYP1B1, BID, FAT3, ACAP2, MYOC, NKTR, TUSC3,
ANXA1, GPD1L, RHOG, DNAH11, AZIN2, SLC25A12, SERPING1, ADGRL4, DUSP16, RB1, MARCHF1, EML5, RPUSD1, TXNDC5, SRSF10, GPAM, PPP5C, LRRC4C, COL4A1, ZMIZ1, TRB, C2, THBS2, NICN1, THY1,
PIM1, CHI3L1, PTGDR, MBP, SNED1, SLC6A11, STX12, IGFBPL1, COPS7A, C1QTNF1, TRBC2, HLA-DRB3, ARSB, ZNF398, MIR22HG, TTLL3, SLFN5, HIF3A, BMP6, ELOVL1, BGN, FAM107A, FKBP5, TOMM34, SHISA3,
RAB4B, IQCJ-SCHIP1, ARK2C, KIAA0930, TRAIP, APOD, PLK5, GSTM2, FBXO6, ZNF397, MZT2B, TIAL1, SERPINF1, PITPNM2, IREB2, ZNF316, SLC45A3, GREB1L, PITPNC1, PRPF38B, TAGLN, GABARAPL1, CYP2J2, SLC47A2, TRIM2,
PDK2, SPATA2, SCRT2, FLOT2, KIF18A, SMIM3, PICALM, MFGE8, TMEM59L, PTPRN2, OGN, GYPC, SENP8, SLC22A2, IL33, POC1A, AK1, LOX, MCF2L, HTT, PTPRVP, PINK1, KCNK13, ABLIM2, EFEMP1,
LZTFL1, PRR16, SLC26A7, SLC12A7, NECTIN1, ARHGAP5, EPS8, SNAP47, HPN, KMT5C, TMED9, OMD, HUNK, ANKS1B, TM4SF1, LONRF3, TRIM32, TEAD1, LRSAM1, TTYH1, PLSCR1, FA2H, STK38, PRR18, CSDC2,
ELAPOR1, CERS6, FLYWCH1, PTCH1, RASD1, ZMYND8, SCHIP1, WFIKKN2, PPP4R4, STMN2, SCFD2, SORD, ACOT11, RYR1, EPHX2, ENPP6, SLC4A4, SPP1, FGFBP1, SLC22A6, WDR83OS, LZTS3, EPN2, PTCD3, GPRC5B,
HLA-DQA1, FBXO16, ATP10A, VIPR2, RBM3, CP, BANP, FAM120A, NAT8B, RAB3A, UBB, DOCK10, ZBTB17, PRKACB, RTL8B, NDRG1, NWD1, SMYD2, LEPR, GALNT11, SYNE4, SLITRK1, FGD6, SAE1, GSTM5,
SACK1D, NDRG2, OLFM2, AOX3P, LRCH3, MFN1, ZC3H6, SELENOO, DCTN6, FNDC3B, SLC22A8, FUBP1, NTRK2, CTSV, ST8SIA2, ITIH2, CEP83, PLPP3, TXLNG, PTGFR, NUDCD3, FMOD, GFOD1, PCYOX1, TPM2,
TESC, SMIM26, NAT8, SIPA1L1, ACSL3, TPI1, ARRDC3, COL4A2, SLC1A2, LGR6, CDH10, ZBTB16, DAPK1, RTL8A, GPM6B, SLC6A20, SUPT20H, SEMA3A, PHYHIP, TRAPPC9, TMC4, GDPD5, JCAD, AEBP1, LIX1,
SEMA4A, HEATR1, HLA-DQA2, BDH1, PPP1R16B, IRGM, TMSB10, ANPEP, ASB4, AKAP13, DPY19L3, DLX6-AS1, TIMP4, CLMN, PRSS23, HTRA1, CTSL, BCL7B, CABP7, MIR124-1HG, DESI1, ORC4, CHDH, SP8, BCHE,
DDAH1, SLC25A38, PDE9A, PXDN, CFAP74, MDN1, GBP3, PTGDS, CA2, TMT1A, DNAJC1, MOBP, GABARAPL3, PAXBP1, THBS1, MFAP3L, ITIH3, FIP1L1, INPP5J, CLMP, MKI67, GAREM1, FXYD6P3, TMOD1, TGFA,
OMP, HLA-DQB2, ZHX2, SND1, HOMER2, KIAA0753, CDH1, PTPRZ1, ARHGAP31, ST18, MAP4K5, SMYD4, GJA1, GPR153, NTSR1, SPRED1, PARM1, KLHL3, DCTN2, IFITM1, IVNS1ABP, ZHX3, SLC47A1, NEK1, SLC39A2,
MEGF10, DUSP19, CA13, VHL, PAQR8, DTNA, SCCPDH, NPTX2, FOXC2, GRM4, CYP4F12, BMERB1, MYL9, SLC6A13, CYP4F3, GPR83, IFITM3, SFXN5, FNBP1, BMX, FYRD1, TRIM59, ST3GAL4, SP9, GCNT1,
RFX4, MGP, WBP2, S1PR1, B3GALT5, PSMC2, TPRG1L, SH2D5, RIN2, CD74, COL1A2, MRNIP, FAR1, SPRYD3, RND1, SRSF7, CRABP2, FABP3, TCEAL3, MAP7, CFH, DDHD1, ANTXR2, MLIP, ATP6V1G2,
CCDC141, POLR2F, ANKRD13C, NUDT4, ERMN, P3H3, MFSD2A, GBP1, HTR5A, UACA, ADARB1, SEMA5B, OSR1, PPP2R1A, GJB2, PTPRK, KCNN2, CIART, PHLPP1, LUM, SLC4A11, COL9A2, BARX2, C2CD5, FMNL2,
CWC27, ISLR, COLEC12, FRMD7, EXTL2, SLC13A3, NOSTRIN, CDKN1A, CAMK2N1, RASGRP3, BMP5, QDPR, DDI2, LGR5, NEDD4L, ARRB1, MRC2, UGT8, KIF13B, DAAM2, EPHA10, HLA-DRB5, SLC13A4, DACT2, GRIN2C,
ACY3, IGSF11, LUZP2, MRGPRF, WWP2, CA11, ATP6V0A2, CCP110, VCL, AMER3, NHSL2, ISCU, ALDH1A2, SASH1, COL20A1, PSMC3, PDE8A, ZCCHC7, AGO3, ITPK1, SLC6A15, GNG3, ZMYM6, MAPK4, SH2D3C,
SMAD5, PLP1, RILPL1, ABHD3, PLA2G7, STARD8, CCNT2, TBL1XR1, TAP1, DYRK3, ETNPPL, SHISA7, KLHL29, EDNRB, CELF2, CCN4, UBR5, SSH2, PRDM8, RPE65, BAIAP2, ACTA2, ALDOA, MGRN1, MERTK,
CHST2, CPED1, GNG11, INF2, MEG8, NINL, FKBP1B, KCTD1, VIM, LUC7L, CLIC5, TMEM86B, TSPAN2, WLS, WIPF3, FERMT2, TACC2, RAB33A, PPIG, PLEKHG1, FLOT1, DMKN, WNK1, ERI2, MYO6,
GPR17, CPM, VPS4A, PIK3C2B, FXYD6, CHST11, DRC1, GATM, FAM193B, SLC1A3, SLC25A37, AP2M1, ZNF280D, PACSIN2, ZIC3, COCH, VCAN, FAM171A1, ZNF329, MAP1LC3A, SLC5A5, PLCD4, FBLN2, TRIM9, IFITM2,
LIMS2, TRBC1, CYP4F11, PRG4, FAM184A, KLC1, UBE2E2, SLF2, MAP3K21, ARPP21, QKI, POLR2A, RASL10B, DNAH10, SCD, KCNJ3, ASRGL1, PSME2, GBP2, RIN1, SCG5, RGS20, SCGN, RTL8C, MSI2,
GRM3, SSX2IP, AMT, PKD2L1, FGL2, TANC1, CYP4X1, CSRNP2, DAAM1, MPZL2, TASL, FADS1, ABI3BP, ERBIN, METTL17, DOC2GP, MEGF11, CYP4F2, COQ10A, GJC3, SERPIND1, SDR39U1, SLC6A12, ZDHHC20, MT-ND2,
APLN, ZNF664, HLA-DRB1, CEND1, OLFML2A, S100A10, TCEAL5, ERCC3, LINGO3, CABLES1, DCDC2, GPT, MLPH, FLNC, KCNJ10, CUEDC2, TBX3, CFAP251, GLUL, OPTN, SLAIN1, TMPRSS5, GALNT7, RNF220, TGFBR3,
AHCYL1, LAMA4, SRRM1, EFHD1, TRANK1, DIO2, FAT4, SEMA6D, CROT, ZNF384, PDP1, PDE1A, ZNF207, HEATR6, FGF10, CCS, GSTT1, TAF4, HLA-DRB4, CDHR4, WWC1, MTMR7, FAM180A, ABCC4, TBC1D4,
PLEKHA2, CDYL2, MFAP4, RNASEK, CDH18, DMPK, NDUFAF4, CFAP69, FGFR3, TP53INP2, YKT6, MYO9B, RNF20, MYH11, MAP2, KLHDC7A, RAB11B, TAMALIN, TMUB2, FBN1, TNPO1, HLA-DQB1, MZT2A, KCNC4, NIPSNAP1,
BCLAF3

Set: Differentially Expressed Genes In Cortex Of 10 Mon HD Q140 Mice Vs Q20 GSE78272
Study: GSE78272
